Gene list: BE-89-DG86_10uM
Species: Homo sapiens
Database: Harmonizome dataset NIBR DRUG-seq U2OS MoA Box Gene Expression Profiles
Description: Dose=10uM, 4-methyl-3-[[1-[6-[(4-methylpiperazin-1-yl)amino]pyrimidin-4-yl]imidazol-2-yl]amino]-N-[3-(trifluoromethyl)phenyl]benzamide (Novartis, 58973123)
Link: https://pubchem.ncbi.nlm.nih.gov/compound/58973123
Set type: drug perturbation
Association: gene-drug perturbation associations by differential expression of gene following drug perturbation
Measurement: gene expression by RNA-seq

Increased expression (133):
EIF4EBP1 FTL SQSTM1 S100A6 UPP1 RPL31 NEURL3 ITM2C RPL19 GRN SERF2 UBC RPL18A RPLP2 HSPB1 VAT1 RPL37 FAU SFTPA2 P4HB RPL35 GPX4 SSR4 RPLP1 RPL38
RPS2 PHGDH BLVRB KLHDC7B RPS15 MZT2A ID3 GSTP1 NUPR1 ATF4 MZT2B RPL28 RENBP RPS19 RPS18 HCFC1R1 RPS5 LGALS3BP RNF145 YIF1A FTH1 GRINA FSTL4 KIFC3 RNASEK
HTR3A RPS21 RPL23 RPL37A DDIT4 PYCR1 MT1E IL4I1 CD63 CUTA NOP53 CLU RPL15 TRIB3 COX6B1 SLC3A2 OCIAD2 SSC4D SEC61A1 DCDC2C ROBO4 RABAC1 MGST3 CST3 TCEAL7
RPL36 PKD1L2 CTSD MRPL13 EEF1D RACK1 BEX2 PPIB HDAC5 LARP6 SLC1A5 RAB32 PHLDA3 VEGFB CFAP57 DHRS3 SIRT2 YPEL4 ATP6V0B TOM1 FKBP2 HS1BP3 ISG15 COX4I1 RPS25
TRAF1 TRIM47 TMSB10 PIK3R6 UBA52 ERP29 GP6 PFDN5 ELOB HEXA RPS27 SELENOM NDUFB7 GAPDH CRTAP AVPI1 RELB BAX PLEKHF1 MYH6 ARID5A GM2A WWC1 IL32 TNFRSF9
GPT2 ASS1 COX5B HRK ALKBH7 METRN RPL26 CDKN1C

Decreased expression (151):
MYEOV, DHRS2, ACTG1, RRM2, KRT81, TGM2, CLPTM1L, TPM1, JPT1, REXO2, KCNN4, UBE2C, CCN2, HNRNPA2B1, TUBA1B, TUBB4B, POTEF, HNRNPAB, KRT18, STMN1, NDUFAF8, RAB34, EIF5AL1, PTMA, CALM2,
HSPA1A, RAN, BIRC5, COA1, TUFT1, CDC20, BMP4, SRSF7, HNRNPD, PRDX1, ENC1, CENPM, COTL1, FOXS1, DNAJC5, HMGB2, CXCL14, PSMD2, ZNF404, GLS2, KCNJ3, CCND1, DDX1, DYNLL1, TAGLN,
SRSF2, CDKN3, TXN2, NES, EDN2, CAV1, DLGAP5, PIF1, PDZD2, KPNB1, TUBB, MSMO1, VCP, CHD4, HMGCS1, TFDP1, DNAJA1, FHL2, CENPF, ITGAE, CNBP, MKI67, SLC25A21, CNN3, SNRNP70,
HJURP, CDCA3, CCNE1, CNN2, ERH, TACC3, MRPL30, TOP2A, MISP, ESPL1, TPX2, ARL6IP1, SKA2, MED6, CHCHD2, SS18, SCD, MRPL14, DNAJA2, CCT7, HAPLN1, CCT8, GLO1, HNRNPC, PPP3CA,
CTPS1, SEMA7A, SHCBP1, ERBIN, MARCKSL1, POLR2E, SERPINE1, SMTN, CLIC3, PSMD8, DNAJB1, KIF20A, DDX3X, TUBG1, HMGB1, RHOBTB3, RBM3, MAGEA4, MZT1, PRAME, ETV4, DPY19L1, IER5, VPS72, NT5C2,
AURKA, UGP2, PLK1, EZR, HRNR, RAD54L, KRT8, PPME1, PHF19, HYLS1, NOP56, SFPQ, RCAN2, DHX9, SIVA1, HSP90AB1, LAMA5, MRTFA, IARS2, SNAPC1, DENR, POP5, HR, CCBE1, SNRPG,
PHLDA2
